Organism: Homo sapiens
Source: Harmonizome dataset CMAP Signatures of Differentially Expressed Genes for Small Molecules
Set type: small molecule perturbation
Association: gene-small molecule associations by differential expression of gene following small molecule perturbation
Measurement: gene expression by microarray

Increased expression (98):
ADAM8, ADGRE5, ANKRD6, APBB2, ARTN, ATF7IP, BCAS1, BCL2L10, BCO1, BMP2K, C1orf56, CACYBP, CALML5, CCDC186, CCDC93, CDKN1C, CFLAR, CHRNA9, CHST8, CTDSPL, CTNS, CYLD, DAPK3, DCAKD, DMTN,
EDNRA, EFR3B, ENGASE, F3, FANCA, FILIP1L, FOXG1, GABPB1-IT1, GLYR1, GOSR2, GPR137, HROB, IL16, IL1RAPL1, IQCE, KCNAB1, KCNAB2, KCNH2, KCNJ5, KRT17, LHB, LMAN1, LRRC14, LYL1, MACF1,
MAPK14, MID1, MLLT10, MRPL41, MT1F, MTA2, NPIPB3, ORAI2, OSBPL2, PADI1, PARP16, PDE10A, PDGFB, PHC1, PLCD1, PLIN2, PTDSS2, PURA, RPL13P5, RRN3P1, RTEL1, SCNN1A, SKP2, SLC12A4, SLC12A8,
SLC16A3, SLC30A5, SRI, STEAP4, STRN, TASL, TFPI2, TLE1, TMEM63A, TMPRSS6, TREX1, TTC28, UPP1, VASP, VEGFA, WIZ, WWTR1, ZCCHC4, ZFP36L2, ZFTRAF1, ZNF10, ZNF250, ZNF516

Decreased expression (97):
- ABHD14A (abhydrolase domain containing 14A)
- ACAD10 (acyl-CoA dehydrogenase family member 10)
- ADPRM (ADP-ribose/CDP-alcohol diphosphatase, manganese dependent)
- AGO3 (argonaute RISC catalytic component 3)
- ALG12 (ALG12 alpha-1,6-mannosyltransferase)
- ALOX12P2 (arachidonate 12-lipoxygenase pseudogene 2)
- ANKRD13C-DT (ANKRD13C divergent transcript)
- APOD (apolipoprotein D)
- ARMC6 (armadillo repeat containing 6)
- ARRB1 (arrestin beta 1)
- ASH1L (ASH1 like histone lysine methyltransferase)
- ATF7IP2 (activating transcription factor 7 interacting protein 2)
- BCL11B (BCL11 transcription factor B)
- BICRA (BRD4 interacting chromatin remodeling complex associated protein)
- BRAF (B-Raf proto-oncogene, serine/threonine kinase)
- C19orf73 (chromosome 19 open reading frame 73)
- CA11 (carbonic anhydrase 11 (inactive))
- CLCN5 (Cl-/H+ antiporter 5)
- CLDN15 (claudin 15)
- CRABP1 (cellular retinoic acid binding protein 1)
- CTC1 (CST telomere replication complex component 1)
- CTSK (cathepsin K)
- DSCAM (DS cell adhesion molecule)
- DYRK3 (dual specificity tyrosine phosphorylation regulated kinase 3)
- DZANK1 (double zinc ribbon and ankyrin repeat domains 1)
- EPHA2 (EPH receptor A2)
- ERN1 (endoplasmic reticulum to nucleus signaling 1)
- FBXW12 (F-box and WD repeat domain containing 12)
- FBXW7 (F-box and WD repeat domain containing 7)
- FLRT3 (fibronectin leucine rich transmembrane protein 3)
- GFPT2 (glutamine--fructose-6-phosphate transaminase 2)
- GNG7 (G protein subunit gamma 7)
- GPATCH2L (G-patch domain containing 2 like)
- GRTP1 (growth hormone regulated TBC protein 1)
- IDI2-AS1 (IDI2 antisense RNA 1)
- IFT70A (intraflagellar transport 70A)
- IL17RA (interleukin 17 receptor A)
- ITGA5 (integrin subunit alpha 5)
- KIAA0894
- LINC00115 (long independently transcribed non-coding RNA 115)
- LRP2 (LDL receptor related protein 2)
- LRRC61 (leucine rich repeat containing 61)
- MCOLN3 (mucolipin TRP cation channel 3)
- MED15 (mediator complex subunit 15)
- MED9 (mediator complex subunit 9)
- METTL16 (methyltransferase 16, RNA N6-adenosine)
- MITF (melanocyte inducing transcription factor)
- MSRA (methionine sulfoxide reductase A)
- MUL1 (mitochondrial E3 ubiquitin protein ligase 1)
- NDE1 (nudE neurodevelopment protein 1)
- NKX3-2 (NK3 homeobox 2)
- NUDT18 (nudix hydrolase 18)
- PACS1 (phosphofurin acidic cluster sorting protein 1)
- PDK1 (pyruvate dehydrogenase kinase 1)
- PLEKHM2 (pleckstrin homology and RUN domain containing M2)
- PODXL2 (podocalyxin like 2)
- POLR3D (RNA polymerase III subunit D)
- PRKCE (protein kinase C epsilon)
- PRPH (peripherin)
- PYCR3 (pyrroline-5-carboxylate reductase 3)
- QTRT1 (queuine tRNA-ribosyltransferase catalytic subunit 1)
- RNASEL (ribonuclease L)
- RNF126P1 (ring finger protein 126 pseudogene 1)
- RNF167 (ring finger protein 167)
- RNF19A (ring finger protein 19A, RBR E3 ubiquitin protein ligase)
- RNPEPL1 (arginyl aminopeptidase like 1)
- SCAMP4 (secretory carrier membrane protein 4)
- SEMA4D (semaphorin 4D)
- SHARPIN (SHANK associated RH domain interactor)
- SLC17A5 (solute carrier family 17 member 5)
- SLC22A14 (solute carrier family 22 member 14)
- SLC29A3 (solute carrier family 29 member 3)
- SLC38A12 (solute carrier family 38 member 12)
- SMARCAL1 (SNF2 related chromatin remodeling annealing helicase 1)
- SMARCD3 (SWI/SNF related BAF chromatin remodeling complex subunit D3)
- SP1 (Sp1 transcription factor)
- SPRYD7 (SPRY domain containing 7)
- STARD3 (StAR related lipid transfer domain containing 3)
- STARD5 (StAR related lipid transfer domain containing 5)
- TRABD (TraB domain containing)
- TRAPPC14 (trafficking protein particle complex subunit 14)
- TRIM5 (tripartite motif containing 5)
- UBQLN4 (ubiquilin 4)
- USP19 (ubiquitin specific peptidase 19)
- VEGFB (vascular endothelial growth factor B)
- VIPR1 (vasoactive intestinal peptide receptor 1)
- VPS9D1 (VPS9 domain containing 1)
- WDR25 (WD repeat domain 25)
- WFDC2 (WAP four-disulfide core domain 2)
- ZBED1 (zinc finger BED-type containing 1)
- ZBTB22 (zinc finger and BTB domain containing 22)
- ZNF280D (zinc finger protein 280D)
- ZNF350 (zinc finger protein 350)
- ZNF423 (zinc finger protein 423)
- ZNF428 (zinc finger protein 428)
- ZNF442 (zinc finger protein 442)
- ZNF770 (zinc finger protein 770)

Gene set: isoxsuprine-1485
